# CPC008 VCAP 6H-ncgc00182392-01-10.0

Organism: Homo sapiens
Source: Enrichr library LINCS L1000 Chem Pert
Set type: genes differentially expressed after treatment with a drug or compound
Resource: https://clue.io/

Up-regulated or higher (38):
ALDOB AMT APBB2 ARHGAP35 BABAM2 CIB2 DICER1 DSG2 ERC2 ERLIN1 FN1 GAP43 HSP90B1 HSPH1 IGHM KIF18B LOXL1 MELK MYDGF PHGDH PLP1 PLSCR4 PLXNA1 POLD4 PTK2B
RAB27A RFPL2 RFX1 RNASEH2A RPL18 SIKE1 SLC22A1 SLC3A2 SPPL2B SSTR3 SYNGR3 TMEM258 ZNF586

Down-regulated or lower (43):
RTN3 HLA-DRA JPT2 CDC14A ZFAND5 IGFBP1 MCTP1 SLC26A1 IDH3A NPAS2 BEX4 FUBP1 PPID BRD3OS ITPR1 CNOT8 P2RY2 TBC1D1 OPRM1 TP53BP1 CCDC81 ID4 ATP8B2 LAMB4 PPP1CA
IQCH TANC2 OR10J1 ZXDC ALOX5AP ZXDB DGCR6L CAPN9 DSN1 CEP68 CNOT3 NTRK2 RBCK1 PTPN13 ZWILCH P2RY14 ETF1 NRTN
